Organism: Homo sapiens
Source: Enrichr library LINCS L1000 Chem Pert
Set type: genes differentially expressed after treatment with a drug or compound
Resource: https://clue.io/

Up-regulated or higher (214):
ABCC8, ABR, ABRAXAS2, ACADL, ACKR4, ACOX1, ACOX3, ADD3, ADRB3, AHCYL2, AIRIM, AKR1C2, ALAD, ALAS1, ALDH7A1, ALDOB, ALOX15, ALOX5AP, ANGEL2, ANGPTL2, ANKRA2, ANP32A, ANXA11, AP3B1, APBA1,
APLNR, APLP1, APOE, APRT, ARHGAP11A, ARIH1, ARL4C, ARPP19, ARSD, ASS1, ATG13, ATP6V0A2, ATXN10, BAX, BHMT2, BICC1, BIN3-IT1, BIRC2, BMP3, BNIP3, BTF3P11, C11orf71, C9ORF38, C9orf40, CA5BP1,
CACNA1D, CALCB, CALCRL, CAMK2B, CASQ2, CCDC144A, CCDC91, CCKBR, CCNA1, CCNA2, CD164, CDKN2A, CDS2, CEP68, CEP72, CHMP4A, CHRDL1, CLEC4A, CLU, CNOT3, CNOT8, COCH, COL18A1, COL1A1, COL4A3,
COLGALT2, COPS7B, COPS8, COPZ2, CPN2, CREG1, CRH, CRISP1, CTBP1, CUL4B, CYP2E1, CYP51A1, DAPK1, DBH, DCLK1, DDX42, DDX52, DGCR8, DHRS12, DKK3, DLEC1, DMTN, DMWD, DNAH3, DNASE1L3,
DNMT3L, DRD1, DSN1, DST, DUSP1, EDA, EEF1E1, EIF2D, EIF3B, ELK1, EMG1, ENSA, EPOR, EPS15L1, ERBB3, F10, F7, FBXO24, FEN1, FOSL2, FSHB, FXYD3, FZD9, GABRA6, GADD45A,
GALR2, GET3, GHR, GK, GNAI2, GNAI3, GNAQ, GTF2H3, GULP1, H2AX, HADHA, HBS1L, HIGD1B, HK2, HLA-F-AS1, HMOX2, HNF4A, HNRNPL, HS2ST1, HSP90AA1, HSPH1, HTR5A, IFI44L, IGHM, ITGB4,
ITSN1, JUND, KIF15, KIF18B, KRT10, LEPR, LHFPL6, LST1, MCOLN1, MELK, MIA2, MPIG6B, MRM1, NARS1, NAXD, NFIB, NIBAN1, NOLC1, NPM1, NPM3, NPTN, NPY, NR0B1, NR0B2, NRF1,
NRG1, NUDCD3, P4HTM, PAGR1, PAPOLB, PATJ, PCK2, PLPBP, PLS1, PPIG, PRCP, PREP, PSMD9, PTPN12, RADX, RASA1, RETREG2, REX1BD, RNH1, STX1A, SYNRG, TAF7L, TAF9B, TBC1D9B, TCP11L1,
TEDC2, TRIM2, VCAM1, VWA7, WIPI1, XK, ZNF492, ZNF586, ZNF821, ZNF83, ZNF862, ZNF91, ZSCAN32, ZWINT

Down-regulated or lower (185):
DIRAS3, CALY, ARAP2, TRIB1, EIF4A1, TUBB6, TSSK2, GNG11, KCNA6, APOD, ARHGAP33, ARMC9, DNAJC4, CLN5, GABRR2, TSPAN4, CISD1, TSKU, CASP10, NOSIP, SNHG20, LOC100170939, RFX5, CASKIN2, APMAP,
BIN1, GAS2, PRR15L, DNAI2, MYO1F, NUS1P3, H2AC8, BHLHE40, GHITM, FPGT, CDC14B, HAX1, HNRNPA3P1, GPRASP3, COL6A1, CLN3, FHL2, NOC2L, SH3BP5, TSR3, CPM, ARID5B, GCAT, ERGIC3, PTK2B,
XBP1, FBXO11, AIMP2, CHD3, RACK1, FGFR2, AK2, CASP3, CACNG2, CCDC15, LINC01565, NRAS, BMP4, BNC2, RAC2, AUH, HROB, AKT3, H3C8, BMP8A, TMCO1, AMACR, CRB1, CHKB, BMP6,
DHRS2, DNAH17, BBIP1, FAM120C, ERLIN1, CD6, CACNA1I, LPGAT1, APOBEC3G, BTG3, CD207, TOP2A, CAMSAP2, ARID4B, FERMT2, DEGS1, CTRL, LIPA, ASGR1, CCL5, EPHA4, KBTBD2, AK4, APOL1, RECK,
FAIM, ACSL5, COL1A1, TMEM258, INF2, FGA, METTL4, EXOSC4, FDFT1, B3GALT1, IDH2, DCAF6, ALX3, ZNF232, GAPDH, PTPRB, CSPG5, MAPKAPK2, FAT1, USP14, ELK4, ENPP1, EDA, ACTR2, RESF1,
ADCY2, ATP6V0E2, AASDHPPT, DSP, EPB41L1, ADAM12, CCNH, HLA-DMA, CDHR1, PUS7L, CEP43, ASGR2, DAXX, HBB, GRIN1, PRDX6, MPP3, FBN1, METRN, ACTN4, ZNF148, CIRBP, ATP6V1C1, VPS72, SLC25A16,
EHMT1, CDV3, CDKN1C, VPS26C, DDX3X, SGF29, APOC4, ATP5MG, BAHCC1, EIF4G1, ARHGAP25, NMT1, RPAP1, ADM, CTNS, ATRAID, CLIP1, KCND3, JMJD6, HFE, APOH, APBB2, GPAA1, RPN1, EPO,
PCM1, EP300, CDK5RAP3, HMG20B, CYTH1, COLQ, DMAC2L, LOC389906, PGRMC1, HLA-DRA

Set: CPC007 A549 6H-vorinostat-10.0
